# Effect Tlr2 Ifn-Induced Microglia GSE109297 2

Organism: Mus musculus
Source: Enrichr library RNAseq Automatic GEO Signatures Mouse
Set type: genes differentially expressed between conditions of a GEO RNA-seq study

Up-regulated or higher (250):
Rbl1, Gpr15, Iigp1c, Tap2, C3, H2-T22, Psme2, Irf1, Il2rg, Fcgr4, Oasl1, Fen1, Tlr12, Gbp7, Cd86, Rnf19b, Plaat3, Tapbpl, Ccl12, Scimp, H2-Ab1, Carmil1, Psma7, Gbp6, Kitl,
Zbtb5, Marchf5, Stoml1, Tgtp1, H2-Q7, Gvin3, Ifi47, Cd74, H2-Oa, Ctsc, Rspo1, Tpst1, H2-DMb1, Cd69, Sgcb, Fcgr1, Dnase1l3, Slamf8, Dck, Il18rap, Spint1, Idnk, Iigp1, Fam241a, Gm12185,
Igtp, H2-DMb2, St6galnac4, Elavl4, AIM1, Btnl6, Gvin1, Prdx1, Psmb10, Clec9a, Gbp2b, Serpinb9, Rnase6, Hcar2, Rapgef2, Samhd1, Ccl5, Klrb1b, Phyh, Ifi209, Gm5970, Zbp1, Ifi30, Dram1, Timd4,
Stx2, Il15ra, Tapbp, Trim21, Ifi213, Ifi206, Rmdn3, Lacc1, Tmem67, Smpdl3b, Tnfsf13b, Gm10053, Cycs, Themis2, Gbp9, Xpo6, Serpina3g, Mov10, Wfdc17, Tap1, Sting1, Creb3, C1rl, Psmb7, Birc3, Stat2,
Gas7, Anpep, Nlrc5, Rnf213, Vmn1r65, Cxcl10, Naaa, Casp4, Hrh2, Rcbtb1, Hsd3b7, P2ry14, Cd300lf, Calhm6, Hk3, H2-Eb1, Slfn5, Usp18, Irgm2, Gbp5, Gm4841, H2-Q4, Coxfa4l3, Il18bp, Sectm1a,
Ifit1, Abhd16a, Dtx3l, Hck, Fpr2, Noc4l, Nubp1, Nampt, Batf2, Prpf31, Nod1, Ccl2, Serpina3f, Helz2, Ciita, Entpd1, Slamf7, Acod1, Slfn2, Gyg1, Aoah, 1110038F14Rik, Cfb, Tgtp2, Pnp,
Mmp25, Wars1, Bak1, Tnfsf10, Coro7, Phf11d, Max, Mx1, Gbp11, Xkr8, Il12rb1, Clec5a, Clec2d, Fbxw17, Slc31a1, Gbp10, Psmb9, Ccdc25, Fgl2, Gatm, Gbp3, H2-Q5, Icam1, Ralgds, Katna1,
Gvin4, C4b, Ubd, Gm12250, AB124611, Cers6, Pgs1, Dbnl, Gbp4, Irgm1, Pml, Kif5c, Slc7a2, Ccdc86, Ly6a, Anxa4, Prr5l, H2-T23, Prdx5, Ptcd2, Cxcl9, Rab43, Sdc3, Parp14, Tgfbi,
Plod3, Apobec3, Tnfrsf1a, Sema4a, Atp13a1, Gbp2, Glrx, Cd274, Bst1, Ass1, Phf11b, Txn1, Mospd1, Ifit2, Pi4k2a, Ggct, Enpp4, Trex1, Tgm2, Stat1, Gm11992, Parp11, Inpp5b, Ifi211, Psma5,
Tspo, Ly6i, Isg15, Cd40, Myd88, Psme1, Sod2, Cox7b, Acvrl1, H2-Q6, Irf7, Rnh1, H2-Aa, Treml2, Lap3, Ifi205, Lfng, Dok2, Socs1, Il1rn, Psmf1, B4galt3, Aig1, Gbp8

Down-regulated or lower (250):
Rell1, Cdk19, Agl, Glt8d1, Iqgap3, Banp, Sgk1, Arsg, Nav3, Lrba, Chst10, Cebpg, Ypel3, S1pr1, Csnk1e, Syt8, Alcam, Pink1, Tmem119, Clk1, Rnase4, Asb10, Wdr45, Ypel2, Ppp6r2,
Mef2d, Socs6, Olr1, Arap2, Pyroxd2, Ogt, Mical3, Nhsl3, Sall2, Xylt2, Niban1, Adss1, Ppp1r3b, Nav1, Gcnt2, Il1b, Man2a2, Fscn1, Specc1, Depdc5, Lsp1, Cnst, Hacd4, Gtf2i, Gramd1a,
Etl4, Plxnc1, Rnf150, Ago3, Cmah, Cd300lb, Tmem198b, Rpl10, Sox4, Dhrs3, Sema4g, Pou2f2, Nid2, Abca1, Camkk2, Cdk17, Pdcd4, Col27a1, Padi2, Eef2k, Tlr2, Dbp, Pitpnc1, Bcl7a, Serinc5,
Cxcr4, Psat1, Csad, Dtx3, Gclc, Cd5, Fmn1, Xylt1, Pde3b, Adamts10, Creb3l2, Map4k4, Ccl3, Abcc3, Tcp11l2, Chst2, Tmem176b, Ift172, Ppcdc, Cpeb2, Plekhm3, Gpr34, Rhob, Wif1, Pkp2,
Mxd4, Gas6, Smad3, Cep63, Hfe, Deptor, Klhl24, Runx2, Megf9, Tln2, St8sia4, Map1lc3a, Irs2, Abcb4, Il16, Alox5, Jup, Cd300ld3, Tlr13, Pxdc1, Atp2b1, Whrn, Ulk1, Itga6, Mxi1,
Tpcn1, Cables1, Fam193b, Cdk5r1, Lrrc20, Dennd4a, Cx3cr1, Jmy, Dock6, Kdm7a, Kat6b, Slc18b1, Ifi27, Unc13a, Klhl25, Adcy3, Tafa3, Ltc4s, Dusp3, Dnajb4, Cd101, Osm, Sema6c, Gab1, Agap1,
Pmp22, Arhgef40, Ulk2, Lrp1, Colec12, Arap3, St6gal1, Macrod1, Ets1, Arl4c, Golm1, Fzd4, Tmem175, Slc26a11, Mamdc2, Klhl7, Lonrf3, Bphl, Dusp4, Pear1, Rin2, Arhgap31, Cxxc5, Pcmtd2, Egln3,
Per3, Wwp1, Mfhas1, Smim14, Nnt, Rcan1, Tut4, Man1a, Smg6, Mid1ip1, Btg2, B4galt6, Fgf2, Pld1, Cpeb1, Rnasel, Bnip3, Cryz, Lmnb1, Arvcf, Rab6b, Sla, Mfap3l, Abca9, Htr2b,
Noct, Arrdc3, Tm7sf3, Atp13a3, Itgb3, Aplp2, Plcg1, Lpin1, Adcy9, Tle3, Snn, Gpr183, 2810025M15Rik, Entrep1, Olfml2b, Arl15, Il1rl2, Klhl23, Msrb2, Ifitm10, Cacna1a, Dgkd, Camk1, Myo1b, Kif21b,
Slc29a1, Fgf1, Tmem245, Adarb1, Samd8, Ccng2, Htra3, Ccl4, Arhgap24, C5ar2, Zfp697, Vsir, Igf1, Ints6l, Mctp1, Galc, Ptgfrn, Slc44a2, Tmem65, Ank, Zfp704, Tal1, Dock9, Bcl2l11, Trp53inp2

Study: GSE109297
